CPC009 VCAP 6H-BRD-A94570195-10.0
Homo sapiens, Enrichr library LINCS L1000 Chem Pert

Set type: genes differentially expressed after treatment with a drug or compound
Resource: https://clue.io/

Up-regulated or higher (18):
- APEH (acylaminoacyl-peptide hydrolase)
- APMAP (adipocyte plasma membrane associated protein)
- ATXN2L (ataxin 2 like)
- C6orf62 (chromosome 6 open reading frame 62)
- CBLL1 (Cbl proto-oncogene like 1)
- CDC14B (cell division cycle 14B)
- CLN8 (CLN8 transmembrane ER and ERGIC protein)
- CREBL2 (cAMP responsive element binding protein like 2)
- ENPP1 (ectonucleotide pyrophosphatase/phosphodiesterase 1)
- ETHE1 (ETHE1 persulfide dioxygenase)
- GLP1R (glucagon like peptide 1 receptor)
- HLA-DRA (major histocompatibility complex, class II, DR alpha)
- JMJD7 (jumonji domain containing 7)
- NPM1 (nucleophosmin 1)
- PIK3C3 (phosphatidylinositol 3-kinase catalytic subunit type 3)
- RETREG2 (reticulophagy regulator family member 2)
- TMEM230 (transmembrane protein 230)
- WWC2 (WW and C2 domain containing 2)

Down-regulated or lower (12):
- ADK (adenosine kinase)
- ATN1 (atrophin 1)
- ATP2C1 (ATPase secretory pathway Ca2+ transporting 1)
- ATP5PO (ATP synthase peripheral stalk subunit OSCP)
- BSPRY (B-box and SPRY domain containing)
- CDC14A (cell division cycle 14A)
- CHRNA5 (cholinergic receptor nicotinic alpha 5 subunit)
- CTTN (cortactin)
- ING1 (inhibitor of growth family member 1)
- LDB3 (LIM domain binding 3)
- SFRP1 (secreted frizzled related protein 1)
- TLK1 (tousled like kinase 1)
